Organism: Homo sapiens
Source: Enrichr library Sciplex Drug Perturbation Signatures 2025
Set type: genes differentially expressed after treatment with a drug or compound
Resource: https://jaspar.elixir.no/

Up-regulated or higher (500):
ABL1, ACACA, ACOT9, ACVR1, ACVR1B, ACYP2, ADAMTS14, ADAMTSL4, ADGRB3, ADGRL1, ADH5, ADPGK, AGAP1, AGO1, AIG1, ANAPC11, ANKRD12, ANKRD17, AP2A1, APBA2, APOE, ARFGEF1, ARHGAP24, ARHGEF2, ARID1A,
ARID4B, ASCC3, ASH1L, ATAD2, ATF6, ATG10, ATG13, ATIC, ATM, ATP1A4, ATP9B, AVEN, AXIN1, BAIAP2L1, BBS4, BCAS3, BCLAF1, BCR, BDP1, BICD1, BIRC6, BLM, BLTP2, BLVRB, BMP2K,
BRD1, BRD4, BRIP1, BRWD1, CACYBP, CAMKMT, CAPZB, CARNMT1, CBFA2T3, CCDC6, CCM2, CCNI, CCT3, CD46, CD47, CD58, CDC42BPA, CDC45, CDC50A, CDIN1, CDK13, CDK17, CDK6, CDKAL1, CELSR2,
CENPB, CENPP, CEP83, CHCHD3, CHST11, CLASP2, CLEC16A, CLSPN, CLTC, CNTNAP2, COCH, COG5, COP1, COPG2, CPAP, CPEB4, CPED1, CPQ, CTBP2, CTDSPL2, CYRIB, DCAF10, DCAF7, DDX55, DEAF1,
DEK, DENND4C, DGCR8, DHCR24, DHCR7, DHRS7B, DHTKD1, DHX9, DLAT, DLGAP4, DNA2, DNAH14, DNAJC1, DNMT1, DONSON, DRC8, DTL, DYM, DYRK1A, EAPP, ECHS1, ECSIT, EDC3, EDEM3, EIF2B3,
ELOVL6, EPB41, EPS15L1, ERBIN, ERCC6, EVI5, EXOC4, F2RL3, FAF1, FAM222B, FARSB, FASN, FBXO31, FBXW11, FER, FGF13, FHIT, FNBP1, FNBP4, FNDC3B, FTL, GALNT5, GAPVD1, GATAD2B, GDNF,
GIPR, GLG1, GLYR1, GMEB1, GMPR, GNPDA1, GOLGA3, GOSR1, GPATCH4, GPC5, GPHN, GRID1, GSE1, GSK3B, GSTCD, H2BC11, HADHA, HBZ, HELLS, HERC1, HIRA, HMGA1, HMGCR, HNRNPA1, HNRNPD,
HOMER1, HOOK3, HSF1, HSPA8, HSPA9, IARS1, ICMT, IGF2R, ILRUN, IMMP2L, INVS, IPO9, IQGAP2, ITFG1, ITGAV, ITGB3BP, JMJD1C, KAT6A, KAT6B, KDM1A, KIDINS220, KMT2A, KPNA1, KRIT1, KRT8,
LAPTM4B, LARP1, LARS1, LBR, LDHB, LDLR, LETMD1, LIMK1, LIN28B, LINS1, LMBR1, LNPK, LPIN1, LRCH3, LRIF1, LRP10, LRP8, LRPPRC, LYRM4, MACF1, MACROD1, MAD1L1, MAGED1, MAN1A1, MAN2A1,
MAPK1, MAPK8, MBOAT2, MBTD1, MCM10, MED13, MED13L, MEF2C, MFSD2B, MGAT5, MIER1, MINK1, MMS19, MSH3, MTHFD1, MTHFD1L, MTIF2, MTOR, MTRFR, MUSK, MYH10, MYO1F, NAA15, NAA16, NAP1L1,
NAT10, NBAS, NCAPG2, NCEH1, NCOA6, NDUFA5, NETO2, NMU, NOC2L, NOLC1, NPAT, NPEPPS, NPLOC4, NR2C2, NR6A1, NRIP1, NT5C3A, NUP210, NUP62, NUS1, OAZ1, OGDH, OLA1, PACS1, PCBD2,
PCDH9, PCGF6, PCM1, PCMT1, PDLIM7, PDPK1, PDS5A, PDSS1, PDXK, PEX14, PHF19, PI4KA, PICALM, PIEZO1, PIK3C2A, PIK3CB, PIP4K2A, PLCL1, PLEKHA5, POLR2B, POT1, POU2F1, POU6F2, PPARGC1B, PPFIA1,
PPIG, PPM1B, PPP1R12B, PPP3CA, PPP4R3B, PPP6R1, PPP6R2, PRKDC, PRKN, PSKH1, PSMA1, PSMB2, PTH2R, PTMA, PTPN4, PTPRA, PTPRB, PUM2, PUS7, QKI, RAB11FIP3, RAB31, RAD18, RAD51B, RAI14,
RALGAPB, RAP1A, RAP1B, RAP1GDS1, RAPGEF1, RBBP5, RBFOX2, RBM20, RCOR1, RCOR3, RERE, RETREG3, RHAG, RHOG, RNASE3, RNF157, RNPS1, ROCK1, RORA, RPAP3, RPL18, RPL31, RPL35A, RPL5, RPLP0,
RPS14, RPS5, RPS6KA5, RPSA, RSRC1, RTN3, S100PBP, SCAF8, SCAI, SCAMP1, SCMH1, SDAD1, SEC31A, SELENOI, SEPTIN6, SERPINB1, SERPINB6, SERTAD2, SHLD2, SIK3, SLC12A2, SLC25A15, SLC25A21, SLC39A11, SLC6A6,
SLCO1A2, SLF1, SLMAP, SMAP2, SMARCB1, SMARCC1, SMARCC2, SMC3, SMC6, SMURF2, SNU13, SNX1, SORCS1, SOX6, SPG7, SPIRE1, SQSTM1, SRPK2, SRRM1, SRRM2, SRSF10, SRSF4, SRSF9, ST8SIA6, STAM,
STAU1, STK24, STK26, STT3B, STXBP5, SUMF1, SUMO2, SUPT16H, SYCP2, SYNGAP1, TADA2A, TAF1, TAF11, TAF12, TANGO2, TAOK3, TBCA, TBL1X, TCF7L2, TEAD1, TENM1, TET1, TFB1M, TFDP2, TGFB1,
TGOLN2, THOC2, TKT, TLK1, TMCO1, TMED3, TMEM131L, TMEM164, TMX3, TOP1, TOR1AIP1, TPGS2, TPT1, TRAPPC9, TRIM27, TRIM44, TRRAP, TTBK2, TTC17, TTC28, TTF2, TUBB, TULP4, TXLNG, TXNRD2,
UBAC2, UBE2B, UBE2K, UBE2L3, UBE2N, UBE2Q2, UBE3C, UBR3, UNK, UPF3A, USP32, USP34, USP4, USP8, USP9X, VAPB, VARS1, VCP, VGLL4, VPS53, VPS54, VWDE, WASF2, WDR12, WDR4,
WDR59, WDR70, WIPI2, WNK1, WTAP, XPO1, XRCC5, XXYLT1, XYLB, YBX1, YIF1B, ZBTB37, ZCCHC7, ZEB1, ZEB2, ZHX3, ZMIZ1, ZMYM4, ZNF180, ZNF248, ZNF586, ZNF609, ZNF618, ZNRF1, ZRANB3

Down-regulated or lower (498):
AACS AAK1 ABHD18 ABL2 ACAP2 ACLY ACO2 ACOT7 ACSL4 ACTN1 ACTN4 ADAM10 ADAM9 ADCY7 ADGRE5 ADGRV1 ADNP AFF1 AFF4 AGAP3 AGO3 AGPS AHCYL1 AHNAK AKAP11
AKAP9 ALDH1A2 AMOTL1 ANAPC5 ANKIB1 ANKRD11 ANKRD28 ANP32B ANTXR2 ANXA1 ANXA2 AP3D1 AP3S1 APTX AREL1 ARHGAP11B ARHGAP12 ARHGAP21 ARHGAP6 ARHGDIA ARHGEF12 ARL15 ASAP1 ASPH ATF7IP2
ATG7 ATP11C ATP2C1 ATP6V0E1 ATP7A BAG6 BCAT1 BCL2L1 BCL6 BICRAL BPTF BRCA2 BTRC BUB1 BZW2 CALR CALU CANX CAPN2 CAPNS1 CASP8 CASP9 CBFB CBL CCDC12
CCDC66 CCND3 CCNT1 CDC42SE2 CDC5L CDCA8 CDK19 CDYL CELF1 CENPE CENPF CEP152 CEP170 CEP192 CERS6 CERT1 CHCHD2 CHD9 CLIC1 CLIC4 CLIP1 CLIP2 CLNS1A CMSS1 CMTM4
CNOT10 CNOT4 COG8 COMT COPB1 COPG1 CPNE8 CREB1 CS CSAD CSNK1D CTCF CTTN CUTA CUX1 DAD1 DARS1 DCHS2 DCP1A DDIT4 DDX46 DGKH DHDDS DIAPH3 DIP2B
DIS3 DLG1 DNAJB6 DNAJC7 DNAJC9 DNM2 DSCAM DST DSTYK EEF2 EFTUD2 EIF3J EIF5B ELF2 ELOF1 EML4 ENO1 EPHB6 EPRS1 ERC1 ESRRA ETNK1 EXOC2 EYA3 FAM120A
FAM13A FAM171A1 FAM178B FAM20B FASTKD1 FBH1 FBXL13 FBXO28 FBXO42 FBXW7 FDFT1 FKBP5 FLNA FLNB FOXJ3 FOXK1 FOXP1 FRYL FSCN1 FYB1 FZR1 G3BP1 G3BP2 GABPB1 GABPB2
GANAB GAPDH GARRE1 GART GBE1 GCLC GCLM GCN1 GFOD1 GFPT1 GGA3 GGNBP2 GGT7 GLUL GNAI3 GNB1 GOLGA2 GOLGA4 GPAT4 GPHRA GRB10 GTF2IRD1 GYS1 H4C8 HBE1
HBG2 HEATR5A HECTD4 HELZ HERC4 HNRNPA2B1 HNRNPLL HPCAL1 HSP90AB1 HSPB1 IFT172 IGF2BP2 IL23R ILF2 ILF3 INTS10 INTS6L INTS9 IQGAP1 ITGA5 JAK2 KAZN KCNH2 KCTD3 KIF14
KIF2C KLF6 KLHL8 KNTC1 LCORL LDHA LIMA1 LMLN LMNA LOC112694756 LRP12 LRRC61 LYN MACC1 MACO1 MAEA MAML3 MAPKBP1 MARCHF3 MARK3 MBNL1 MCAM MCEE METTL15 MFSD8
MIB1 MICU1 MKI67 MKLN1 MLH1 MORF4L2 MPHOSPH9 MRPL13 MRPS18B MTCH2 MTCL2 MTF2 MYEOV MYO1D MYO1E NAA50 NAMPT NARS2 NCAPD2 NCOA3 NDUFS1 NDUFS8 NEBL NEMP1 NF1
NFAT5 NFE2L2 NFIB NKTR NLRP1 NPM1 NRDC NSMAF NSUN4 NUP155 NUSAP1 OSBPL8 P4HB PA2G4 PAFAH1B1 PARD3B PARK7 PCSK6 PDE4D PDE4DIP PDLIM5 PFKFB4 PFN1 PGK1 PHACTR2
PHACTR4 PHC3 PHF14 PHF20 PHKB PIBF1 PIF1 PIK3CA PKM PKN2 PLAGL1 PLIN4 POGZ POLR1A PPIB PPM1F PPP1CA PPP4R3A PRELID2 PREPL PRKCA PRKCI PRKCSH PROC PRPF40A
PSMD5 PSME4 PTK2 PTPN1 PTPN12 PTPN7 RAB27A RAB2A RAB3GAP1 RAI1 RALY RANBP9 RARS2 RB1 RBBP4 RBM25 RELN RFX2 RHOBTB3 RIC1 RICTOR RNF114 RPL30 RPL37A RPLP2
RPS17 RRP15 RSF1 RSL1D1 RTN4 RUFY1 RUNX1 RUSC2 SACK1A SAMD4A SCAMP2 SCAND3 SCARB1 SCD SCFD1 SDCCAG8 SEC14L1 SEMA3A SENP5 SERBP1 SERF2 SESN2 SET SETD5 SETDB1
SFMBT2 SFTPA2 SIPA1L3 SLC16A1 SLC1A5 SLC25A13 SLC25A37 SLC2A3 SLC30A7 SLC38A1 SLC7A11 SLCO2B1 SMARCA4 SMCHD1 SMG5 SMYD3 SND1 SNX14 SNX29 SORBS1 SOS2 SPATS2L SPTBN1 SQLE SRGAP2
SRPK1 SSBP2 SSR4 ST3GAL3 ST6GAL1 STRN3 SYNJ2 SZRD1 TAC4 TAF15 TAF3 TAOK1 TBCD TBCE TBL1XR1 TCAIM TCERG1 TET3 TFCP2 TFDP1 TFF1 TFR2 TJP1 TLN1 TMC6
TMEM116 TMEM131 TMEM165 TMEM230 TMEM87B TNFAIP8 TNIK TNKS TNKS2 TNNT1 TNPO2 TNRC6B TOP2A TOP6BL TOX4 TPM4 TPR TPX2 TRAP1 TRAPPC8 TRIM24 TRIM33 TRIM56 TRMU TSLIG1
TSPAN5 TULP3 TUT4 TXNDC12 TXNL1 UBA1 UBAP1 UBAP2 UBL4A UBR4 UBR5 UBXN7 UCK2 UGGT2 URB1 USP25 USP7 VCL VCPIP1 VIM VPS72 WAC WDR20 WDR37 WWOX
XIAP XPNPEP3 XPO5 YARS1 YES1 YWHAB YWHAZ ZBTB38 ZC3H15 ZCCHC10 ZDHHC14 ZFPM2 ZKSCAN1 ZMYM5 ZMYND8 ZNF106 ZNF124 ZNF280B ZNF292 ZNF326 ZNF407 ZNF431 ZNF496

Gene list: K562 KI16425 10NM 24H
